pramocaine
Homo sapiens, DSigDB

Evidence: expression signature from Connectivity Map microarrays

Down in HL60 cells (1):
- LINC00273 (long independently transcribed non-coding RNA 273)

Up in HL60 cells (1):
APP

Down in PC3 cells (22):
IL6ST, GUSBP3, MED18, CYP1B1, BLTP2, AK2, GUSBP9, MYO10, SMARCC1, ZNF652, GINS4, PCNX1, LRRC37A3, SPATS2L, GNL3L, PRRG4, ZNF264, RBM4, FZD8, OTUD4, LOC100653061, ATM

Up in PC3 cells (12):
- RAB6A (RAB6A, member RAS oncogene family)
- CTSZ (cathepsin Z)
- ARFIP1 (ARF interacting protein 1)
- NCOA2 (nuclear receptor coactivator 2)
- SCAMP1 (secretory carrier membrane protein 1)
- CANX (calnexin)
- TMED2 (transmembrane p24 trafficking protein 2)
- LMAN1 (lectin, mannose binding 1)
- CSTF2T (cleavage stimulation factor subunit 2 tau variant)
- EML4 (EMAP like 4)
- RCC1 (regulator of chromosome condensation 1)
- DDX3X (DEAD-box helicase 3 X-linked)
